Organism: Mus musculus
Source: Enrichr library HDSigDB Mouse 2021
Set type: gene signatures collected for Huntington's disease research
Resource: https://www.hdinhd.org/

Genes (789):
Rhoq, Mrpl15, Snrpc, Impa1, Gtf2f1, Stx7, Mtmr12, Rrp15, Ppdpf, Mtm1, Parvg, Pmp22, Rbmx, Gfm1, Adi1, Slc18b1, Srprb, Ifi44, Mphosph6, Slk, Mtdh, Arl2bp, Hk3, Tlr2, Vps35,
Setdb2, Grwd1, Fastkd2, Commd8, Mars2, Galk2, Rab38, Naaa, Kcnj5, Atp2a2, Dok2, Pccb, Mx2, Insig1, Mdm4, Arl15, Wdr12, Mycbp, Scarb1, Dars2, Uggt1, Usf2, Tuba1a, Samhd1, Dtx3l,
Etfa, Etnk1, Elovl1, Rnaseh1, Plod3, Mgll, Samtor, Resf1, Bckdhb, Rcn1, Myo10, Cetn2, Aen, Hyou1, Slc25a14, Alpl, Nr1h3, Slc45a3, Mtch2, Psmd14, Bid, Uhmk1, Scimp, Timm21, Nbn,
Kat6b, Med4, Ppp1r9b, Tigar, Ift25, Bckdha, Nrp1, Irf2, Golim4, Icam1, Spcs3, Anapc13, Gpr84, Bpnt2, Fech, Folr2, Mrto4, Lst1, Aldh5a1, Pcbd1, Pir, Igsf6, Kcng1, Erich1, Ruvbl2,
Selenof, Abce1, Mfsd1, Mob1b, Casd1, Snx22, Mrpl32, Ints7, Tnpo1, Pak1ip1, Atp6v0a2, Slc25a40, Lacc1, Tpm4, L3hypdh, Uvrag, Siglecl2, Nrp2, Cep135, Mrpl24, Taf1b, Hdgf, Rhno1, Hsp90aa1, Gpr137b,
Nip7, Cd38, Ctsl, Bpnt1, Tmx2, Il6st, Pigw, Apoc1, Taok1, Tacc3, Pde12, Cobll1, Fancd2, Atl3, Baalc, Pdia6, Rnh1, Coprs, Vps35l, Slc1a5, Psmd11, Actr3, Tent2, Plpp3, Vps29,
Cd163, Adprh, Nup205, Mthfd1, Slamf8, Cmpk2, Tm6sf1, Tsen2, Rtp4, Nupr1, Gtf2h3, Iqck, Ndufb5, Hesx1, Ddx10, Denr, Ier3ip1, Nucks1, Slc35b1, Slc1a3, Ube2k, Hspa9, Adap1, Znhit2, Sod2,
Ebna1bp2, Rbmxl1, Nccrp1, Kif5b, M6pr, Dld, Blvrb, Cmklr1, Usp13, Ibtk, Trpv2, Dck, Zfyve16, Slc38a6, Snrpd1, Tor3a, Larp7-ps, Pus1, Cep152, Rnf144b, Atf5, Slco2b1, Clec7a, Capn1, Bmp2k,
Pdhx, Spcs2, Ppp2cb, Lilra5, Slc25a16, Vasp, Jchain, Itga4, Tnfrsf21, Psma4, Dus3l, Slc25a24, Emc7, Lactb, Btk, Fars2, Sowahc, Slc2a8, Rtl6, Mrpl54, Zmpste24, Ppp2r3c, Fam174a, Spats2l, Piwil2,
Tmem144, Guf1, Tor4a, Pnoc, E2f3, Canx, Xpo1, Ctsz, Hmox1, Actr8, Cct3, Dpp3, Gar1, Parpbp, Fubp1, Cct6a, Gnb4, Pudp, Banf1, Mcm5, Sap30l, Wdr77, Acsl1, Ppcs, Cd3e,
Tspan3, Pafah2, Pemt, Tnfsf13, Blzf1, Ddx60, Cdk12, Cenpe, Gosr2, Ffar2, Fbxo6, Bloc1s5, Nhlrc2, Usp18, Lclat1, Acot7, Ipo7, Prxl2c, Serpinb8, Rtca, Il6, Txndc15, Fam91a1, Fbn2, Cdv3,
Vrk1, Srm, Yif1b, Ndufab1, Vcp, Rad51ap1, Nfam1, Slc25a46, Cd79a, Tnfrsf17, Sar1b, Txndc17, Riox1, Alg13, Zbtb3, Tuba1b, Dnajb12, Osbpl1a, Lcn12, Cyb5d1, Parm1, Opa3, Arl6ip1, St6gal1, Cntnap2,
Slc2a9, Csf3r, Epsti1, Gtf2f2, Tcp1, Map4, Zfyve21, Slc6a6, Dhx58, Trnt1, Snx4, Med27, Ndc1, Lrp8, Sgpl1, Hnrnpa3, Polr1c, Vbp1, Ccnl2, Marco, Ifit3, Cfap36, Sipa1l2, Esf1, Slc49a4,
Slc38a7, Rbm18, Topbp1, Cd52, Mrpl50, Pnpt1, Blnk, Qdpr, Apobr, Dip2b, Gpatch4, Hint3, Mlec, Ppp1r3f, Rpp40, Bccip, Dlat, Atp6v1f, Lrfn4, Sdcbp, Pold3, Btbd1, Dock7, Rundc1, Stab1,
Qtrt2, Crlf3, Mrpl9, Golt1b, Slc36a1, Mgat4a, Ccdc32, Mthfd2, Mctp1, Ipo4, Rab2a, Ctnnb1, Ccl2, Fez2, Rrp12, Ifi27l2b, Nln, Mrps17, Man2b2, Slc35f6, Abcb10, Snx5, Cd84, Syncrip, Septin10,
Crebbp, Plod1, Fermt3, Acot10, Plxnc1, R3hdm1, Gtf3c6, Lsm12, Cd302, Ndufa9, Relb, Egr1, Tspan13, Polr3d, Pbp2, Hsph1, Cacna2d3, Exosc6, Cyp20a1, Frmd4a, Pgls, Smc2, Wac, Galnt1, Mccc2,
Ppm1d, Ung, Acox1, Dtd2, Sgk1, Cast, Ccng1, Smarcb1, Wsb2, Ccdc34, Nqo1, Dis3l, Nampt, Dipk2a, Rbp7, Ccp110, Mad2l1, Tfrc, Defa31, Rrs1, Adck1, Drap1, Pgd, Havcr2, E2f5,
Enc1, Noct, Rp2, Scyl2, Trappc8, Dnaaf5, Ifitm2, Dera, Oas3, Tcirg1, Ino80d, Uqcrc2, Tuba1c, Psmb5, Kcnk13, Rarres1, Fcer1a, Slc35a2, Slc9a9, F13a1, Uchl3, Nfxl1, Epc1, Utp18, Mrps35,
Eif2ak2, Parvb, Pno1, Tm2d1, Tmem26, Phactr1, Snrpf, Coq2, Alg5, Cfp, Ly96, Hpse, Rsbn1l, Dnaja4, Os9, Crtap, Epm2a, Pole3, Zmynd11, Dyrk1a, Dsc2, Slc7a11, Alg8, Thrap3, Cnih1,
Atp6v1h, Abhd12, Dusp1, Pum3, Card9, Lzic, Mrc1, Lsm1, Srp72, Ddx6, Ifitm1, Actr6, Pes1, Heatr3, B9d2, Myo7a, Lgals9, Sulf2, Lxn, Rab5c, Bod1, Rgs19, Ubfd1, Calr, Mmadhc,
Slc30a1, Sfpq, Ifit1bl1, Sub1, Frmd3, Cdc23, Trim37, Kpna3, Ppid, Gca, Tmem192, Calm3, Deptor, Lypla1, Nop16, Mrpl18, Prxl2a, Aldh6a1, Gnl3l, Slc35c1, Ddx49, Mpp1, Nog, Gpn1, Dhrsx,
Tmed7, Myo1e, Dolk, Atg7, Commd10, Pbdc1, Fgd2, Rbm34, Chp1, Pik3ap1, Sike1, Map3k20, Baz1a, Ufc1, Gmip, Nras, Plk4, Gstm2, Prpf38a, Tubb4b, Cpne8, Amd1, Mpdu1, Rps21, Myo5a,
Sik1, Steap3, Kdelr2, Polr2d, Itpa, C1qc, Rbm28, Arsb, Gpr183, Dnajb11, Ufm1, Chmp5, Ak2, Bank1, Cpeb4, Srpk2, Opn3, Mapk6, Timm10, Flvcr2, Polr3f, Hspa4, Mrpl51, Bcl11a, Ctsk,
Wtap, Tmem126a, Emc1, Abi1, Strap, Rnf135, Hamp2, Enox2, Exosc3, Lsp1, Ucp2, Fuca2, Zdhhc24, Osgin1, Napa, Dnajc25, Glul, Nol6, Nsun3, Cep20, Acadm, Mapk1, Ccl3, Prickle1, Eif2b3,
Spryd4, Sucla2, Zfx, Chchd3, Azi2, Gbe1, Fos, Gtf2e1, Cxcl3, Esr1, Mtr, Armc10, Gdi2, Mtif2, Mettl1, Ccnyl1, Idh2, Dnm1l, Taf5l, Rps6ka4, Chmp2b, Hcfc1, Alyreffm7, Coa4, Pus7,
Kmo, Arpin, Ldlr, Rasgrp3, Cxcl12, Mex3c, Gpr34, Tmem158, Hnmt, Urb2, Bmyc, Gstm5, Tmx1, Nufip2, Ap1b1, Ahrr, Colec12, Cox7b, Spast, Zpr1, Ifi35, Ccr1, Sidt2, Cstf2, Cers2,
Tango2, Fbxo28, Tm4sf19, Cnpy3, Maged2, C1qbp, Lad1, Nomo1, Vamp3, Cwc27, Gtf2ird2, Armc6, Idh1, Ugdh, Dph2, Plekhf2, Ddt, Fcrl1, Cul5, Rmdn1, Hacd2, Afg1l, Dazap2, Mcm4, Gimap8,
Slc33a1, Tmem268, Cyrib, Pepf, Lap3, Wdsub1, Ints2, Cntln, Snap23, Pvrig, Mrpl3, Rpe, Spag7, Stag2, Adora3, Aco2, Nup37, Cenpp, Odc1, Psmg1, Ptrhd1, Ilf3, Lamc1, Rfc3, Osbpl10,
Rap2a, Eif3a, Rb1, Mrps7, Micos13, Card6, Sbno1, Susd1, Slc35d2, Gemin6, Mipep, Fkbp1a, Dhrs4, Sqstm1, Klhl9, Gask1b, Slc29a3, Endog, Ifih1, Lancl2, Pmf1, Fuom, Me2, Me1, Iqcg,
Cgas, Pilrb2, Nsdhl, Rbx1, Brcc3, Nans, Mon1b, Dr1, Nmi, Nipsnap2, Pi4k2b, Epas1, Mthfd1l, Ppig, Otud4, Ube2n, Mrpl13, Swap70, Rab3il1, Oas2, Shtn1, Dnajc3, Galnt13, Ttc27, Slc30a5,
Dcun1d1, Eng, Eaf2, Kcnma1, Wdr90, Zscan29, Dysf, Gstm7, Sh3rf1, Tspan4, Ell2, Cyb5r4, Spib, Mak16, Utp23, Mrpl42, Ptafr, Sgk3, Anxa2, Sh3glb1, Son, Cmtr2, Rap1a, Dmac2l, Hebp1,
Calm2, Apool, Lin9, Naga, Rbm48, Mrpl30, Mrpl12, Ndufb10, Nfkbib, Rpf2, Myof, Rassf4, Trak1, Poglut3

Set: Genes Down-Regulated In Genes Changed In HDACi 106 Treated Vs Untreated Friedreich Ataxia Carrier Blood Cells GSE30933
Study: GSE30933
